Organism: Homo sapiens
Source: Harmonizome dataset CM4AI KOLF21J CRISPRi Gene Perturbation Atlas
Set type: gene perturbation
Association: gene-gene perturbation associations by differential expression of gene A following perturbation of gene B
Measurement: gene expression by RNA-seq

Increased expression (226):
ABCA12, WDR93, TRAF1, SLFN12L, SLC25A41, ERICH6B, TNFSF10, ACER1, C9orf43, TRAF3IP3, CELF6, AMN, CCNI2, SCN2B, GALNTL5, LHCGR, PCDHGB2, ETV2, LYG2, MT1E, TMEM71, MSMP, ESR1, C10orf67, HELQ,
TMEM176B, PRELP, AKR1C4, CYP2E1, SEC23IP, FUCA1, IGFL4, ALOX15, WDR87, CHRNG, CDH5, LRRD1, TRIM15, PDIA2, OR2A42, RAPSN, GADL1, TNFRSF4, HPGD, MS4A15, SPNS2, SMIM5, NPIPA7, PTK6, ATOH1,
SLC39A5, C11orf86, UGT1A8, PCDHB1, HES4, RIMBP2, ADTRP, KCNJ8, SCNN1G, ASPA, GPR20, KCNRG, DIO3, SPATA31G1, CFAP65, MCHR1, CCER2, MGAM, BNC1, PLCZ1, TMPRSS4, ACYP1, NHLH1, HTR3C, EPOP,
FAM237B, TEKTIP1, FAM90A12, FAM240C, EXOC1L, ZNF593OS, SMIM35, ACP7, OR52P1, MINDY4B, UBE2L5, H4C13, SLC22A1, FAM107A, TEX101, PTPRC, ACTL10, EFHB, OR2A5, ELAVL4, SPDYE6, SLC22A11, OVGP1, CCDC116, SERTAD4,
KIT, IL6, GPR83, LRRC72, ALG10B, ST3GAL5, ATP2B3, GJD2, KCNT1, C1QL2, APOBEC1, HSPB6, PLEKHG7, EBF3, FAM177B, CREG2, B9D1, CLEC4G, MAMLD1, HSD17B8, TBXA2R, C22orf42, BAHCC1, LMOD2, ADAM2,
WFDC6, AKR1B15, EREG, ETNPPL, CXCR4, CTAGE4, CTAGE1, SMIM23, CDHR5, CAMK2A, PRM1, IL40, RGCC, ANKS4B, LOXHD1, C1orf105, IGIP, GPR150, RIN1, PLA2G2C, KCNA5, PLA2G5, SMPD1, CCDC178, CD28,
HIGD2B, KLK11, CHRNA6, HK3, HTR1B, SPHKAP, NR5A1, OTOP2, GPR61, B9D2, F13B, ITGAL, ACOT12, BCL2L15, IRX5, VWC2L, MMEL1, FRMPD1, SLC34A1, MYOZ1, ALLC, ANKRD2, CD33, ST8SIA4, PRDM12,
BMP5, PTGS1, AIPL1, IL18R1, PLA2G10, NPB, RPL37, CCDC87, APOL6, CLCA1, PAG1, EPO, SLITRK1, ZNF473, PLGLB1, ACKR2, MT1A, KRT17, MMP3, RPA4, MT1X, FAM9C, NPPA, STAB1, RERGL,
FOSB, F3, KLK5, SLC8A2, ZNF433, IRF2BPL, MAU2, PPP2R3A, HGH1, CAT, TAF4, COPS2, KIF15, GABARAPL2, TNK2, PTBP1, RPL22, DCPH1, TRMT6, SQSTM1, GPHA2, KIAA1671, GAREM1, HTRA2, GTF2IRD2B,
FGF1

Decreased expression (108):
GLUD1 GUCY1A2 CENPK SYT10 KLK1 PDIK1L ZC3H10 C8orf58 ADCY7 AS3MT DNAJC28 KBTBD12 DNAH11 BOLA3 GADD45GIP1 MTX3 ZFYVE28 CA14 NME6 SMARCB1 TTF2 CRIPTO3 FSBP MAP2 TICRR
TXNL1 BST1 CISH DOK1 H2BC15 PTPN14 RPS27A METTL4 SLC12A4 WIPF3 IK IRF2BP2 PXYLP1 TSNAX FOXH1 KLHDC7A CSNK2A2 CDC26 HTR1E ZNF253 BOP1 C22orf15 ISY1 LRRFIP2 BLACAT1
GSTP1 GLYR1 TCN2 SPDYE10 PGLYRP1 TACSTD2 AKR1D1 ADORA3 KCNA3 LTC4S EBF2 CD96 OR2F1 PCDH19 CCDC170 PLN HLA-DMB GCSAM DND1 LAMA4 KCNK5 BEAN1 KLF5 TPM2 ZNF396
SLC44A4 SULT1A3 KCNJ2 RSPH1 TMEM217 MUC6 CYP4Z1 GAD1 PON1 TECTA PSMG3 HMGCS1 CHST12 PRDX2 SLC30A8 ZNHIT2 PCYT2 RAB35 SLC39A13 SNX13 NOTCH2 GULP1 GRAMD2A GSPT2 TBC1D9
IGSF23 FBXW5 HDAC10 FSD2 WIPI2 EEFSEC TSSC4 IL18BP

Gene set: SMAD7
SMAD family member 7. The protein encoded by this gene is a nuclear protein that binds the E3 ubiquitin ligase SMURF2. Upon binding, this complex translocates to the cytoplasm, where it interacts with TGF-beta receptor type-1 (TGFBR1), leading to the degradation of both the encoded protein and TGFBR1. Expression of this gene is induced by TGFBR1. Variations in this gene are a cause of susceptibility to colorectal cancer type 3 (CRCS3). Several transcript variants encoding different isoforms have been found for this gene. [provided by RefSeq, Jun 2010] (NCBI Entrez Gene Database, 4092)
